CRCGN011_HEPG2_24H:I17
Homo sapiens, Harmonizome dataset Carcinogenome Chemical Perturbation Carcinogenicity Signatures

4,8-dihydroxy-2-quinolinecarboxylic acid 1.27 um perturbation at 24 h in HEPG2 (Carcinogenome)

Set type: small molecule perturbation
Association: gene-small molecule perturbation associations by differential expression of gene following small molecule perturbation
Measurement: gene expression by L1000 assay

Increased expression (36):
TAC4 C2CD2 UBQLN2 MOK HERC6 PNKP MINDY1 ADRB2 GNAI1 ABCC5 KCNK1 MICALL1 MEST DYRK3 TLR4 GPATCH8 MELK PIH1D1 PLSCR3 ADAT1 RFNG METRN ITGAE SELENOW NHERF1
GADD45A TIMM17B PLXNB2 NFATC4 CIDEB GNA15 OAS2 KLHL9 TRIM6-TRIM34 XAF1 TREM1

Decreased expression (34):
CCNB2, UGDH, GDF15, LDHD, HSD17B11, ST6GALNAC2, SLC35F2, MAP7, MAPK13, GNAS, RNPS1, DHRS7, VDAC1, RBM15B, RGS2, DDX43, PRPF4, MAP4K4, USP22, LGMN, RNF167, KIAA0232, FAM168B, APPL1, ITGB1BP1,
ZNF84, SESN1, RPH3A, BDH1, FOS, TCFL5, ADGRA3, TCEA2, LSM6
